Gene set: CPC006 DV90 6H-perhexiline maleate-10.0
Species: Homo sapiens
Database: Enrichr library LINCS L1000 Chem Pert
Set type: genes differentially expressed after treatment with a drug or compound
Resource: https://clue.io/

Up-regulated or higher (69):
- MTMR7 (myotubularin related protein 7)
- ITPR1 (inositol 1,4,5-trisphosphate receptor type 1)
- COL1A1 (collagen type I alpha 1 chain)
- ITGA4 (integrin subunit alpha 4)
- EP400 (E1A binding protein p400)
- VCL (vinculin)
- MAP2K2 (mitogen-activated protein kinase kinase 2)
- DEFB1 (defensin beta 1)
- CSN1S1 (casein alpha s1)
- CETN1 (centrin 1)
- KAT8 (lysine acetyltransferase 8)
- NBR1 (NBR1 autophagy cargo receptor)
- FDFT1 (farnesyl-diphosphate farnesyltransferase 1)
- BATF (basic leucine zipper ATF-like transcription factor)
- ALDOC (aldolase, fructose-bisphosphate C)
- CLCN7 (Cl-/H+ antiporter 7)
- C1QB (complement C1q B chain)
- PGM1 (phosphoglucomutase 1)
- MT1G (metallothionein 1G)
- TBC1D1 (TBC1 domain family member 1)
- ARID5B (AT-rich interaction domain 5B)
- CDC20 (cell division cycle 20)
- CIZ1 (CDKN1A interacting zinc finger protein 1)
- LAP3 (leucine aminopeptidase 3)
- NPHS1 (NPHS1 adhesion molecule, nephrin)
- NCR3 (natural cytotoxicity triggering receptor 3)
- BAZ2A (bromodomain adjacent to zinc finger domain 2A)
- CLBA1 (clathrin binding box of aftiphilin containing 1)
- IL6ST (interleukin 6 cytokine family signal transducer)
- CACYBP (calcyclin binding protein)
- QKI (QKI, KH domain containing RNA binding)
- PPFIBP2 (PPFIB scaffold protein 2)
- OR10J1 (olfactory receptor family 10 subfamily J member 1)
- CD3G (CD3 gamma subunit of T-cell receptor complex)
- AMDHD2 (amidohydrolase domain containing 2)
- CBFA2T2 (CBFA2/RUNX1 partner transcriptional co-repressor 2)
- MEIS3P1 (Meis homeobox 3 pseudogene 1)
- DCAF11 (DDB1 and CUL4 associated factor 11)
- CREB1 (cAMP responsive element binding protein 1)
- CCT8L2 (chaperonin containing TCP1 subunit 8 like 2)
- ATRAID (all-trans retinoic acid induced differentiation factor)
- ADH5 (alcohol dehydrogenase 5 (class III), chi polypeptide)
- CCZ1 (CCZ1 vacuolar protein trafficking and biogenesis associated)
- IL22RA1 (interleukin 22 receptor subunit alpha 1)
- EDNRB (endothelin receptor type B)
- CLTA (clathrin light chain A)
- PLK1 (polo like kinase 1)
- DLGAP4 (DLG associated protein 4)
- DSG2 (desmoglein 2)
- ITGB5 (integrin subunit beta 5)
- NAXD (NAD(P)HX dehydratase)
- XPNPEP1 (X-prolyl aminopeptidase 1)
- RAB4A (RAB4A, member RAS oncogene family)
- CD40 (CD40 molecule)
- SIRT3 (sirtuin 3)
- H2BC8 (H2B clustered histone 8)
- TRIM13 (tripartite motif containing 13)
- CACNG5 (calcium voltage-gated channel auxiliary subunit gamma 5)
- NOTCH1 (notch receptor 1)
- PLEKHH3 (pleckstrin homology, MyTH4 and FERM domain containing H3)
- KNG1 (kininogen 1)
- HACD3 (3-hydroxyacyl-CoA dehydratase 3)
- HK2 (hexokinase 2)
- RAC2 (Rac family small GTPase 2)
- CAPN10 (calpain 10)
- NPAS2 (neuronal PAS domain protein 2)
- ATP11B (ATPase phospholipid transporting 11B (putative))
- TCERG1 (transcription elongation regulator 1)
- TAF6 (TATA-box binding protein associated factor 6)

Down-regulated or lower (58):
- AAGAB (alpha and gamma adaptin binding protein)
- ACTL7A (actin like 7A)
- ADCK2 (aarF domain containing kinase 2)
- ADRA1A (adrenoceptor alpha 1A)
- ADSL (adenylosuccinate lyase)
- AFF1 (ALF transcription elongation factor 1)
- AHNAK (AHNAK nucleoprotein)
- AICDA (activation induced cytidine deaminase)
- ANK1 (ankyrin 1)
- APOOL (apolipoprotein O like)
- ARPP19 (cAMP regulated phosphoprotein 19)
- ASB4 (ankyrin repeat and SOCS box containing 4)
- ATP6V0A2 (ATPase H+ transporting V0 subunit a2)
- ATXN7L1 (ataxin 7 like 1)
- BBS7 (Bardet-Biedl syndrome 7)
- BNC2 (basonuclin zinc finger protein 2)
- CACNA1I (calcium voltage-gated channel subunit alpha1 I)
- CAMK2B (calcium/calmodulin dependent protein kinase II beta)
- CAPRIN2 (caprin family member 2)
- CASKIN2 (CASK interacting protein 2)
- CCHCR1 (coiled-coil alpha-helical rod protein 1)
- CEP135 (centrosomal protein 135)
- CHL1 (cell adhesion molecule L1 like)
- CTRB2 (chymotrypsinogen B2)
- DLG3 (discs large MAGUK scaffold protein 3)
- FKBP1A (FKBP prolyl isomerase 1A)
- GZMK (granzyme K)
- ID2 (inhibitor of DNA binding 2)
- IFNA2 (interferon alpha 2)
- IGF2R (insulin like growth factor 2 receptor)
- IGSF3 (immunoglobulin superfamily member 3)
- IL16 (interleukin 16)
- KAT7 (lysine acetyltransferase 7)
- KHDRBS3 (KH RNA binding domain containing, signal transduction associated 3)
- LDHC (lactate dehydrogenase C)
- LINC01565 (long independently transcribed non-coding RNA 1565)
- LYN (LYN proto-oncogene, Src family tyrosine kinase)
- NGRN (neugrin, neurite outgrowth associated)
- NR4A2 (nuclear receptor subfamily 4 group A member 2)
- NT5DC2 (5'-nucleotidase domain containing 2)
- NUBP2 (NUBP iron-sulfur cluster assembly factor 2, cytosolic)
- PLP1 (proteolipid protein 1)
- PLSCR2 (phospholipid scramblase 2)
- PLXNA1 (plexin A1)
- PRY (PTPN13 like Y-linked)
- PTMA (prothymosin alpha)
- RAB11FIP2 (RAB11 family interacting protein 2)
- RALGDS (ral guanine nucleotide dissociation stimulator)
- RFPL2 (ret finger protein like 2)
- RFX1 (regulatory factor X1)
- RNASEH2A (ribonuclease H2 subunit A)
- SERPINB3 (serpin family B member 3)
- SIKE1 (suppressor of IKBKE 1)
- SLC38A6 (solute carrier family 38 member 6)
- SLC3A2 (solute carrier family 3 member 2)
- SSTR3 (somatostatin receptor 3)
- TIPARP (TCDD inducible poly(ADP-ribose) polymerase)
- WASHC3 (WASH complex subunit 3)
